Organism: Homo sapiens
Source: Harmonizome dataset DeepCoverMOA Drug Mechanisms of Action
Set type: drug perturbation
Association: gene-small molecule associations by differential expression of gene following small molecule perturbation
Measurement: protein expression by mass spectrometry

High expression (100):
CKS1B FKBP1A CD63 HSPE1 NCOA4 CDC42EP3 RNF13 TAX1BP3 SAMD12 ZFHX3 CDC25A LATS2 MAP1LC3B2 POLR3B MLPH TOB2 HSPA1L ARHGAP42 ATP7B PYGO2 TAX1BP1 ARHGEF40 F2 BAG3 SRXN1
LYRM2 SIVA1 ZNF483 CDC25B STARD9 STK25 C1orf122 DRC4 ARHGEF6 BBS9 KCTD17 MOSPD1 CRAMP1 SELENOK BCL2L12 MAP2K1 RCHY1 AMD1 DOT1L FBXO34 ZC3H14 NFKBIB SOCS2 RGN SPIDR
ZBTB48 VWA3B TET3 CKS2 MSL3 F5 PLEKHB2 ZNF335 CDKN1A APOB ZNF195 GABARAPL1 EIF3I NIPA2 LZTR1 ZNF799 G3BP2 TMEM175 MYNN ZNF503 SHCBP1 CPPED1 ZNF706 SGTA RAMAC
ZFP36L1 GABPB1 CALU CCDC138 EEF1A1 TNFRSF10A TPM1 OSTF1 SSR1 TNFAIP3 TMTC4 RELCH HIVEP2 NBR1 SLF1 METAP1 PUM1 RELB GRPEL2 LIG4 LDLR FLYWCH1 GSKIP TIPIN ATF3

Low expression (99):
BIRC2 HECW1 SLC38A10 USP43 ABHD15 NAAA SGSM1 NFKB2 DEAF1 PPT1 CLK4 UHMK1 ASAH1 MLXIPL CHURC1 YIPF6 FOXO1 ZFYVE21 TRIM9 NAA80 OGFOD2 ACP6 POLR1H RASGRP2 ZKSCAN3
DAAM1 IPO8 ITGB1BP1 BIRC6 SP100 PWP1 TXNL1 CLIC3 RACK1 ETV3 ZBTB17 NOLC1 LTN1 BTG3 CHST7 KCNN4 ZNF165 ADAT1 ACTBL2 CLDN7 PFN2 RHBDD1 ZNF721 NUDT6 STK17B
F13A1 COBL PDE4A ANKS6 ZSCAN26 H2BC26 SNX21 DDX60L NFKB1 CD58 COX7A2 OGFRL1 ARL4A PPP3CA POGZ APEX2 TFDP2 SERPINE2 SOWAHC TMC6 PDCD4 PALM3 CETN1 SLC25A36 AKR7A2
SUMO2 PYCR3 DCXR API5 TIMM8A ZNF236 ELMO3 OSBPL7 MT-CO1 EIF4H TSN SYNE1 VRK1 ELMO2 SLC27A3 PDLIM5 SMARCA2 RPL37 DOP1A CRELD1 CALM2 CD59 IFIT3 HSF2

Set: LCL161
Link: https://pubchem.ncbi.nlm.nih.gov/compound/24737642
